BRD-K10010115_-666_HA1E_6.0_h_10.0_um
Homo sapiens, Harmonizome dataset LINCS L1000 CMAP Signatures of Differentially Expressed Genes for Small Molecules

Set type: small molecule perturbation
Association: gene-small molecule associations by differential expression of gene following small molecule perturbation
Measurement: gene expression by L1000 assay

Increased expression (72):
- 1060P11.3
- AKAP12 (A-kinase anchoring protein 12)
- ALOX5 (arachidonate 5-lipoxygenase)
- ALOX5AP (arachidonate 5-lipoxygenase activating protein)
- AMIGO2 (adhesion molecule with Ig like domain 2)
- BTG1 (BTG anti-proliferation factor 1)
- BZW2 (basic leucine zipper and W2 domains 2)
- CBLB (Cbl proto-oncogene B)
- CD2 (CD2 molecule)
- CD36 (CD36 molecule (CD36 blood group))
- CD3D (CD3 delta subunit of T-cell receptor complex)
- CD53 (CD53 molecule)
- CFD (complement factor D)
- CHIC2 (cysteine rich hydrophobic domain 2)
- CHRDL1 (chordin like 1)
- CLC (Charcot-Leyden crystal galectin)
- COLEC12 (collectin subfamily member 12)
- CPA3 (carboxypeptidase A3)
- CX3CR1 (C-X3-C motif chemokine receptor 1)
- CYP4B1 (cytochrome P450 family 4 subfamily B member 1)
- DCN (decorin)
- DEPP1 (DEPP autophagy regulator 1)
- DGKA (diacylglycerol kinase alpha)
- DKK3 (dickkopf Wnt signaling pathway inhibitor 3)
- DUSP5 (dual specificity phosphatase 5)
- EIF5A (eukaryotic translation initiation factor 5A)
- F2RL1 (F2R like trypsin receptor 1)
- FBP1 (fructose-bisphosphatase 1)
- FHL1 (four and a half LIM domains 1)
- FKBP11 (FKBP prolyl isomerase 11)
- FOXO1 (forkhead box O1)
- FYB1 (FYN binding protein 1)
- G0S2 (G0/G1 switch 2)
- GIMAP4 (GTPase, IMAP family member 4)
- GLRX (glutaredoxin)
- GNLY (granulysin)
- HERPUD1 (homocysteine inducible ER protein with ubiquitin like domain 1)
- IKZF1 (IKAROS family zinc finger 1)
- INHBA (inhibin subunit beta A)
- ITGA6 (integrin subunit alpha 6)
- ITGAM (integrin subunit alpha M)
- JAG1 (jagged canonical Notch ligand 1)
- KRT18 (keratin 18)
- LAMB1 (laminin subunit beta 1)
- LTB (lymphotoxin beta)
- LXN (latexin)
- LYZ (lysozyme)
- MINDY1 (MINDY lysine 48 deubiquitinase 1)
- MTSS1 (MTSS I-BAR domain containing 1)
- MZB1 (marginal zone B and B1 cell specific protein)
- NT5E (5'-nucleotidase ecto)
- NUDT11 (nudix hydrolase 11)
- PCCA (propionyl-CoA carboxylase subunit alpha)
- PIK3CA (phosphatidylinositol-4,5-bisphosphate 3-kinase catalytic subunit alpha)
- PPBP (pro-platelet basic protein)
- PPP3CA (protein phosphatase 3 catalytic subunit alpha)
- RIPOR2 (RHO family interacting cell polarization regulator 2)
- RUBCNL (rubicon like autophagy enhancer)
- S100A10 (S100 calcium binding protein A10)
- SLC16A1 (solute carrier family 16 member 1)
- SLC2A3 (solute carrier family 2 member 3)
- SLC38A1 (solute carrier family 38 member 1)
- SPARC (secreted protein acidic and cysteine rich)
- SRPX (sushi repeat containing protein X-linked)
- STON1 (stonin 1)
- SULF1 (sulfatase 1)
- SYNGR3 (synaptogyrin 3)
- TARP (TCR gamma alternate reading frame protein)
- TFPI2 (tissue factor pathway inhibitor 2)
- TRD (T cell receptor delta locus)
- TXNIP (thioredoxin interacting protein)
- ZNF586 (zinc finger protein 586)

Decreased expression (24):
ALCAM, CDC42, CDK2AP1, CLIC4, CPB1, EMX2, GLUL, GPNMB, GRIA2, MAZ, MMP10, MUC16, MUC5B, PCSK1, PEA15, PIP, PODXL, QPRT, SCGB2A1, SUB1, TENT5A, TFAP2C, TPBG, TPM4
